Gene set: BRD-K64052750_gefitinib_MCF10A_3_h_1.11_um
Species: Homo sapiens
Database: Harmonizome dataset LINCS L1000 CMAP Signatures of Differentially Expressed Genes for Small Molecules
Set type: small molecule perturbation
Association: gene-small molecule associations by differential expression of gene following small molecule perturbation
Measurement: gene expression by L1000 assay

Increased expression (53):
- 1060P11.3
- ADGRG2 (adhesion G protein-coupled receptor G2)
- AKR1C1 (aldo-keto reductase family 1 member C1)
- AKR1C2 (aldo-keto reductase family 1 member C2)
- AKR1C3 (aldo-keto reductase family 1 member C3)
- ASS1 (argininosuccinate synthase 1)
- B3GNT1
- BCHE (butyrylcholinesterase)
- CAV1 (caveolin 1)
- CCNG1 (cyclin G1)
- CDKN2C (cyclin dependent kinase inhibitor 2C)
- CES1 (carboxylesterase 1)
- CLGN (calmegin)
- COL3A1 (collagen type III alpha 1 chain)
- CP (ceruloplasmin)
- CSRP2 (cysteine and glycine rich protein 2)
- DEFB1 (defensin beta 1)
- FKBP5 (FKBP prolyl isomerase 5)
- GJA1 (gap junction protein alpha 1)
- GLUL (glutamate-ammonia ligase)
- HSPB8 (heat shock protein family B (small) member 8)
- ID2 (inhibitor of DNA binding 2)
- IFNGR1 (interferon gamma receptor 1)
- IQGAP2 (IQ motif containing GTPase activating protein 2)
- LOX (lysyl oxidase)
- MAN1A1 (mannosidase alpha class 1A member 1)
- MFAP5 (microfibril associated protein 5)
- MMP10 (matrix metallopeptidase 10)
- NME4 (NME/NM23 nucleoside diphosphate kinase 4)
- NUPR1 (nuclear protein 1, transcriptional regulator)
- OLFM1 (olfactomedin 1)
- PAPSS2 (3'-phosphoadenosine 5'-phosphosulfate synthase 2)
- PDCD4 (programmed cell death 4)
- PIR (pirin)
- PPP1R3C (protein phosphatase 1 regulatory subunit 3C)
- QPRT (quinolinate phosphoribosyltransferase)
- RARRES1 (retinoic acid receptor responder 1)
- RELN (reelin)
- RGS1 (regulator of G protein signaling 1)
- RPS27L (ribosomal protein S27 like)
- SCARB2 (scavenger receptor class B member 2)
- SELENOP (selenoprotein P)
- SELENOW (selenoprotein W)
- SULT1A1 (sulfotransferase family 1A member 1)
- TIMP3 (TIMP metallopeptidase inhibitor 3)
- TLE1 (TLE family member 1, transcriptional corepressor)
- TMEM106C (transmembrane protein 106C)
- TMT1A (thiol methyltransferase 1A)
- TNFSF10 (TNF superfamily member 10)
- TNS1 (tensin 1)
- TRIP6 (thyroid hormone receptor interactor 6)
- TSC22D3 (TSC22 domain family member 3)
- ZIC1 (Zic family zinc finger 1)

Decreased expression (87):
ADO, ADORA2B, ADRB2, AMIGO2, ANXA3, AREG, ARHGEF2, ARL4C, BHLHE40, BTG2, C1orf116, CAPRIN2, CBFB, CCND1, CD55, CD74, CDCP1, CREB1, CXCL1, CXCL3, CXCL8, DUSP4, DUSP5, DUSP6, EGR1,
EGR2, EGR3, ENC1, ENOPH1, EPHA2, EREG, F2RL1, F3, FHL2, FOSL1, FST, G0S2, GDF15, HBEGF, HES1, HLA-DPA1, HMGA2, HMGCS1, HOPX, IER2, IER3, IL1B, JAG1, JUN, KDM6B,
KLF10, LDLR, LIF, MAT2A, MYC, NOP16, NOP56, NT5E, PCNA, PHLDA1, PHLDA2, PLAUR, PMAIP1, PTGER4, PTPRN2, S100A11, SERPINB2, SERPINE2, SINHCAF, SLC20A1, SORL1, SOX9, SPP1, SPRY2, SPRY4,
STC1, SYNCRIP, TFF1, TFF3, TGFA, TGFBR2, TMEM158, TNC, TOX3, TPD52, TRIB2, UGCG
